Set: MEK_INHIBITION_GDS5029_278_human_SW480 KRAS-mutant colorectal cancer cell line - 4hours
Species: Homo sapiens
Database: Harmonizome dataset GEO Signatures of Differentially Expressed Genes for Gene Perturbations
Study: GDS5029
Link: http://www.ncbi.nlm.nih.gov/geo/query/acc.cgi?acc=GDS5029
Set type: gene perturbation
Association: gene-gene associations by differential expression of gene A following perturbation of gene B
Measurement: gene expression by microarray

Increased expression (225):
ABRACL, ACP1, ACSBG1, ACSL4, ADAMTSL2, ADGRG7, ADH5, ADO, ALDH8A1, ALOX15, ANAPC5, ANKRD45, AP4E1, ARHGAP36, ATP2C1, BIRC3, BMP2, C10orf95-AS1, C4orf54, CAMSAP2, CAPRIN1, CBX1, CCDC66, CCHCR1, CCL2,
CCL20, CCT3, CDC14C, CDK13, CELA3A, CEP19, CHRM1, CHTF8, CPA4, CRELD1, CSF1R, CSTF3-DT, CTRL, CXCL1, CXCL10, CXCL3, CXCR6, DDX41, DEF8, DIO1, DNAJA4, DNMT3L, DRD1, DSC1, DUSP8,
DYDC2, EDN2, EGFL6, ELOVL4, ERGIC2, FABP2, FBXO11, FLJ41455, FMOD, FOLR3, FUNDC2, GBP1, GBP2, GNPNAT1, GOLGA7, GORASP2, H1-10-AS1, HECW1-IT1, HSBP1, HSD17B7P2, IDE, IFNA1, IGFL1, IGFL2, IGHE,
IL32, INSL5, INSM1, JAZF1-AS1, KCNU1, KCTD20, KDR, KERA, KIAA0825, KLF14, KLHL13, KMT2E, KRT16, KRTAP17-1, KRTAP3-3, KRTCAP2, KXD1, LAGE3, LAMC1, LAMP2, LAPTM4B, LEFTY2, LGALS1, LINC00560, LINC00708,
LINC00844, LINC00865, LINC01210, LINC01490, LINC02877, LIX1L, LOC100127886, LOC100507424, LOC101927003, LOC101928886, LOC101929148, LOC101929196, LOC101929454, LOC284933, LOC340017, LOC645984, LRRC41, LTA, LTB, LUC7L2, LUM, M6PR, MED17, MGAT4D, MIA2,
MRPL22, MRPS10, MSL2, MT1F, MT1M, MTMR1, MYH1, NALF1-IT1, NBAT1, NFE2L2, NFE4, NMUR1, NPPB, NPY1R, NRGN, NSD2, NSMCE4A, OR52K3P, OSTCP1, PABPC1L2B, PDCD10, PDGFC, PEX5L-AS2, PHGR1, PKDCC,
PLAU, PLD5, POLN, POTED, PP2D1, PPHLN1, PRKCI, PRKRA, PROK1, PSMA8, PSMD7, PTH2R, RAB9A, RASEF, RBM8A, REG4, RINT1, RNF175, RNF31, S1PR1, SAT2, SCGB1C1, SEPTIN7P9, SERPINB2, SGPP2,
SH3GL2, SHISA3, SLC23A1, SLC25A47, SLC27A6, SLC2A9, SLC30A1, SLC30A2, SLC30A5, SLC47A2, SNRPD3, SOX1-OT, SPEF1, SPTB, SPTLC2, SRD5A1, SREBF2, SRPRB, SUSD6, SYT16, TAGLN, TATDN1, TBC1D8, TBCEL, TBR1,
TIGD2, TIMM10, TNF, TNFAIP3, TNFRSF9, TOP6BL, TRIM64EP, TSSK2, TTLL7-IT1, TUBGCP2, TWIST1, UBOX5, VDAC2, VTI1B, WWC1, YDJC, ZNF202, ZNF439, ZNF491, ZNF496, ZNF662, ZNF705G, ZRSR2, ZSWIM4, ZWINT

Decreased expression (237):
TSSK1B, GLRA3, SALL1, TVP23A, QARS, SMARCA1, GUSB, COLEC10, LINC00879, PPP6R2, ZNF334, LOC729173, PRR15, PBOV1, CFH, LECT2, PCK1, ZFTRAF1, KCNJ1, TYRP1, RAPGEF3, SUCNR1, SNAP23, SEPHS1, TLR4,
ERVMER61-1, DNM3OS, CBLL2, PRM1, RIT1, FHL3, BIN2, GSR, SP3, HORMAD1, ZNF414, SLC43A3, KRTAP19-1, DPP10-AS1, PIAS4, ZFY-AS1, ESRG, AHI1-DT, MAP2K3, HGS, MSL3, DEFB123, PSORS1C3, OTUD5, CCDC92,
LOC645321, RAPGEF2, CDH20, NPLOC4, UCN2, TMEM130, RECQL5, CPNE3, FIS1, ZBTB42, ATXN8OS, LINC00304, KCNJ5, MAPK7, AADACP1, SPZ1, KARS1, GJA1, MCHR2-AS1, CRK, TRUB2, KIF1C, LOC101928273, UBXN10, FRG1,
OR51B4, HSPB2, TMEM125, CLEC5A, HLA-B, LOC286370, SSR1, SEPTIN7P2, CARTPT, EGR2, NRAD1, TONSL, LINC00326, PCDH8, PDRG1, RNASE6, SLC7A13, LOC101927450, ASTE1, RSL24D1, RAB11A, WT1-AS, REXO1L1P, NUDT2, TUBA8,
SERPINB3, SPACA1, WDR20, ID3, EIF4G3, NYAP2, CCL22, AGPAT4-IT1, LOC101928298, LOC101926944, UNC45B, LRRC74B, ZBP1, H2BC1, LOC100287951, CCT4, LOC613266, CCDC7, FJX1, LINC00622, SORCS3, LOC102724612, MRPS27, C3orf22, LINC01141,
MYBPC1, CLCA1, BRDT, DMAP1, DLK1, GPR174, IFI44L, ECH1, UPF3A, CPAMD8, GOLGA6L10, STK31, RBBP5, CCT5, FRRS1, ZC3HAV1, LOC146513, RCVRN, LOC101928767, LHX1, ATP2A3, BRCA1, STPG2, LRP1B, FBLN7,
IL10, BTBD18, UTRN, FOXRED1, PDE6C, NEU2, SVIL, CD164, PPP1R14A, PDE4B, NAA80, ZDHHC5, MAGEC3, GNL3, CEP72, MAGEB2, FOS, TMPRSS11E, ZNF879, PLA2G4D, LOC101928035, GLP2R, PRLH, UROD, LOC101929505,
SLIT1-AS1, NR5A1, EGLN2, QDPR, KLRC4, CDR1, CHIT1, RSPO3, BCL2L2, TMEM120B, FRMD7, LOC1720, TMC7, TSBP1, KIAA1191, VPS25, FAM124B, DNER, LOC153811, PFKFB3, RHBDL1, HCLS1, IFITM2, TREML1, FSTL5,
GPR160, SPMIP11, UBTF, SPRY2, VPS35, VPS41, DMAC1, NAA15, ARC, LSM5, ST8SIA6-AS1, RRBP1, RXRG, TAS2R50, HCRTR1, LINC00881, IL26, RPS17, VCF1, SLC26A9, ALDH1A1, LOC101928417, JPX, CUTC, BNC1,
C6, VPREB1, IL7, PEG10, SCGB1A1, SNRPC, BCHE, LOC101926996, MTCH2, LCMT1, NEK8, LINC01169
